Organism: Homo sapiens
Source: Enrichr library LINCS L1000 Chem Pert
Set type: genes differentially expressed after treatment with a drug or compound
Resource: https://clue.io/

Up-regulated or higher (94):
- FBXL6 (F-box and leucine rich repeat protein 6)
- PSMA7 (proteasome 20S subunit alpha 7)
- COL8A2 (collagen type VIII alpha 2 chain)
- ENPP1 (ectonucleotide pyrophosphatase/phosphodiesterase 1)
- APEH (acylaminoacyl-peptide hydrolase)
- ADCY9 (adenylate cyclase 9)
- CPD (carboxypeptidase D)
- CRIM1 (cysteine rich transmembrane BMP regulator 1)
- PPARG (peroxisome proliferator activated receptor gamma)
- CACNG5 (calcium voltage-gated channel auxiliary subunit gamma 5)
- WIPI1 (WD repeat domain, phosphoinositide interacting 1)
- FCAR (Fc alpha receptor)
- RBM15B (RNA binding motif protein 15B)
- TEFM (transcription elongation factor, mitochondrial)
- GRIK1 (glutamate ionotropic receptor kainate type subunit 1)
- UBQLN2 (ubiquilin 2)
- ATP2B1 (ATPase plasma membrane Ca2+ transporting 1)
- ZWINT (ZW10 interacting kinetochore protein)
- DRD2 (dopamine receptor D2)
- BTF3P11 (basic transcription factor 3 pseudogene 11)
- UFM1 (ubiquitin fold modifier 1)
- DYNC2LI1 (dynein cytoplasmic 2 light intermediate chain 1)
- ZSCAN5A (zinc finger and SCAN domain containing 5A)
- ACACA (acetyl-CoA carboxylase alpha)
- ADH5 (alcohol dehydrogenase 5 (class III), chi polypeptide)
- ERLIN1 (ER lipid raft associated 1)
- ALMS1 (ALMS1 centrosome and basal body associated protein)
- AMACR (alpha-methylacyl-CoA racemase)
- CCR9 (C-C motif chemokine receptor 9)
- PLCE1 (phospholipase C epsilon 1)
- GPD2 (glycerol-3-phosphate dehydrogenase 2)
- GREM2 (gremlin 2, DAN family BMP antagonist)
- BCAT2 (branched chain amino acid transaminase 2)
- APBB2 (amyloid beta precursor protein binding family B member 2)
- PRY (PTPN13 like Y-linked)
- GDF11 (growth differentiation factor 11)
- SORBS3 (sorbin and SH3 domain containing 3)
- SNCA (synuclein alpha)
- CYP2E1 (cytochrome P450 family 2 subfamily E member 1)
- AP1M2 (adaptor related protein complex 1 subunit mu 2)
- ATP2B3 (ATPase plasma membrane Ca2+ transporting 3)
- TM9SF1 (transmembrane 9 superfamily member 1)
- NR3C1 (nuclear receptor subfamily 3 group C member 1)
- BHLHE40 (basic helix-loop-helix family member e40)
- CDC14B (cell division cycle 14B)
- SLC27A3 (solute carrier family 27 member 3)
- TRIM13 (tripartite motif containing 13)
- PTK2B (protein tyrosine kinase 2 beta)
- C2CD5 (C2 calcium dependent domain containing 5)
- USP14 (ubiquitin specific peptidase 14)
- CDHR1 (cadherin related family member 1)
- GRID2 (glutamate ionotropic receptor delta type subunit 2)
- MAIP1 (matrix AAA peptidase interacting protein 1)
- CDH3 (cadherin 3)
- CACNG4 (calcium voltage-gated channel auxiliary subunit gamma 4)
- DAZAP2 (DAZ associated protein 2)
- FERRY3 (FERRY endosomal RAB5 effector complex subunit 3)
- FOXC2 (forkhead box C2)
- ARID4A (AT-rich interaction domain 4A)
- DAPK1 (death associated protein kinase 1)
- PNP (purine nucleoside phosphorylase)
- GYS1 (glycogen synthase 1)
- ARID5A (AT-rich interaction domain 5A)
- FBXO11 (F-box protein 11)
- CEP76 (centrosomal protein 76)
- ENTREP3 (endosomal transmembrane epsin interactor 3)
- SLC25A13 (solute carrier family 25 member 13)
- ITGAE (integrin subunit alpha E)
- DNAH9 (dynein axonemal heavy chain 9)
- GHR (growth hormone receptor)
- COLEC12 (collectin subfamily member 12)
- CYP2W1 (cytochrome P450 family 2 subfamily W member 1)
- CFP (complement factor properdin)
- FBXO9 (F-box protein 9)
- APOE (apolipoprotein E)
- ZXDC (ZXD family zinc finger C)
- KLK13 (kallikrein related peptidase 13)
- CFAP410 (cilia and flagella associated protein 410)
- COL10A1 (collagen type X alpha 1 chain)
- HSD17B11 (hydroxysteroid 17-beta dehydrogenase 11)
- ZXDB (zinc finger X-linked duplicated B)
- NUDT21 (nudix hydrolase 21)
- UBE2C (ubiquitin conjugating enzyme E2 C)
- CCL25 (C-C motif chemokine ligand 25)
- DCAF10 (DDB1 and CUL4 associated factor 10)
- CBLL1 (Cbl proto-oncogene like 1)
- ADGRL4 (adhesion G protein-coupled receptor L4)
- CABP5 (calcium binding protein 5)
- JUN (Jun proto-oncogene, AP-1 transcription factor subunit)
- GAPDH (glyceraldehyde-3-phosphate dehydrogenase)
- ADCY2 (adenylate cyclase 2)
- RRP8 (ribosomal RNA processing 8)
- ITGA8 (integrin subunit alpha 8)
- ASRGL1 (asparaginase and isoaspartyl peptidase 1)

Down-regulated or lower (32):
AMD1, FLJ11292, TFDP1, FOLH1, KSR1, FGFR2, MOG, MYL9, AIF1, APPBP2, KEAP1, ATP8B4, RPN1, CDC16, DAPK3, CYP2C9, FGFR3, TIMM17B, P2RY13, P2RY2, GUCY1A2, DLGAP1, MCTP1, RBKS, GPX7,
H2AC8, TERF2IP, DCAKD, ARL1, FXYD3, GML, LEPR

Set: CPC015 MCF7 24H-nonoxynol-9-10.0
